CRCGN014_HEPG2_3H:M17
Homo sapiens, Harmonizome dataset Carcinogenome Chemical Perturbation Carcinogenicity Signatures

4,4'-ddt 40.2 um perturbation at 3 h in HEPG2 (Carcinogenome)

Set type: small molecule perturbation
Association: gene-small molecule perturbation associations by differential expression of gene following small molecule perturbation
Measurement: gene expression by L1000 assay

Increased expression (68):
DDIT4 IER3 EGR1 FOSL1 CNPY3 TRIB1 MAP7 MYC NFKBIA JUN LOC102724023 ZFP36 FOS PPARG DUSP6 TIMM22 CXCL2 HERC6 UBQLN2 IER2 NOTCH1 GPER1 TRIB3 TCFL5 NR1H2
ABCC5 PNKP CBR3 DNMT3A HOXA10 TIPARP GADD45B ID2 RFC2 EDN1 ICAM1 KLHL21 P4HTM CSK ADRB2 BHLHE40 NPDC1 FOXJ3 GOLT1B EGR3 ATF3 FOSB LPAR2 MAFF HSPA1A
SFTPB HCLS1 LOC127933115 IKZF1 HBEGF PELI1 GNAI1 YRDC ADAP2 NFE2L2 CCNE2 PHLDA2 NUDT9 SLC6A12 KLF7 SLC17A3 NR4A1 RSF1

Decreased expression (37):
CDC25B CDC20 BLCAP PCCB GRWD1 UGDH TLCD3A ABCB6 GET1 PSRC1 DHRS7 WDR7 IARS2 MPC2 HSD17B11 IDH1 ZNF586 DNM1L PARP2 CCNB2 TM9SF3 CASP7 EIF2B1 GNAS HMOX1
PCBD1 TXLNA NUDT1 NT5DC2 SUV39H1 DPH2 MOGS ICAM3 ETFB PAGR1 ABCF1 PIP4K2B
